Organism: Homo sapiens
Source: Enrichr library Sciplex Drug Perturbation Signatures 2025
Set type: genes differentially expressed after treatment with a drug or compound
Resource: https://jaspar.elixir.no/

Up-regulated or higher (500):
AARS1, ABCC1, ABHD2, ACAP2, ACBD3, ACSL3, ACTN4, ACVR1, ADGRB3, ADGRE5, AFG2A, AGAP1, AGO3, AGPAT3, AHCTF1, AK2, ALMS1, AMBRA1, AMMECR1, AMOTL1, ANKRD11, ANKRD28, ANKS6, APOBEC3C, APOE,
AQR, AREG, ARID1A, ARID1B, ARID3A, ARL5A, ASCC3, ASPM, ASXL1, ASXL2, ATAD2, ATF7IP2, ATP13A3, ATP1A4, ATP2A2, ATP2A3, ATP5F1B, ATP6V0A1, ATPAF1, AVL9, B3GALNT2, BAZ1B, BAZ2A, BAZ2B, BCL2L13,
BCLAF1, BICRAL, BIRC6, BRD10, BTBD9, CALN1, CALR, CAPN7, CAPZB, CBR4, CBX5, CCDC12, CCDC138, CCDC14, CCDC85B, CD58, CDC14A, CDC42BPA, CDC73, CDKAL1, CENPE, CENPF, CEP128, CEP57, CEP70,
CEP85, CEP85L, CHD1, CHD4, CHFR, CHORDC1, CLASP1, CLPB, CLTC, CLTCL1, CMBL, CMTR1, CNTNAP2, CNTRL, COG4, COPB2, CPED1, CPQ, CPSF6, CREM, CRTC3, CSNK1A1, CSNK1G1, CTCF, CTDSPL2,
CTSC, CUL5, DARS1, DCAF1, DCAF6, DCAKD, DDI2, DDX6, DEGS1, DEPDC5, DHDDS, DHX9, DIAPH1, DIXDC1, DMXL1, DNAJC1, DNAJC6, DNM1L, DYM, ECD, ECHDC1, EDEM3, EEA1, EIF2B3, EIF3I,
ELK4, ELL, ELOF1, ENO1, ENSA, EP300, EPC1, EPN2, EPRS1, EPS15L1, ERC1, ESYT2, EXOC4, EXOC6B, EZH2, F8, FAM117A, FAM13A, FAM222B, FBXO11, FBXO28, FBXO42, FBXW7, FDFT1, FHAD1,
FKBP14, FLNB, FLOT1, FNBP1, FOXO3, FOXP1, FRS2, FTL, FYCO1, G3BP2, GAB2, GABRG3, GALK2, GALNT10, GALNT6, GAN, GAPDH, GATAD2B, GBE1, GDAP2, GEN1, GIPC1, GLO1, GMFG, GMPS,
GNGT1, GOLGA2, GOSR1, GPATCH8, GPSM2, GRAMD4, GRB2, GSE1, GSTK1, GTF3C1, HACD3, HDAC8, HDLBP, HERC2, HERC4, HIBADH, HIF1A, HIP1, HIVEP3, HOMER1, HS2ST1, HSP90B1, HSPA13, HSPA8, HSPD1,
IFT25, IGF2BP1, IGF2R, IMMT, INTS1, INTS10, IQGAP2, IRF2BP2, ITCH, ITGB3BP, ITPRID2, ITSN1, KANTR, KAT6B, KATNIP, KDM2A, KDM5B, KDM7A, KIF13A, KIF4A, KMT2A, KMT2C, KMT5B, KPNA6, KPNB1,
LDAH, LIMS1, LIN9, LNPEP, LNPK, LONP1, LRP12, LRRFIP2, LUC7L3, MACROH2A1, MAN2A1, MAP3K2, MAPK6, MAPRE2, MARCHF6, MARCHF7, MARK2, MARK3, MAST2, METAP1, METTL15, METTL8, MFSD12, MGAT5, MIB1,
MICU1, MIS18BP1, MKI67, MOK, MORF4L1, MOSMO, MRE11, MRPL1, MRTFB, MSH2, MTDH, MTPN, MYO16, MYO3B, MYSM1, N4BP2L2, NASP, NBAS, NCAM2, NCAPD2, NCAPG2, NCOA1, NCOA4, NCOR2, NFE2L2,
NFYC, NLK, NLRP1, NOP58, NOSTRIN, NSD3, NUB1, NUCB1, NUCKS1, NUMA1, NUP155, NUSAP1, OGFOD1, OGT, OSBPL8, P2RX1, P4HA1, PACSIN2, PAPOLA, PARD3B, PCED1B, PCNT, PDCD6IP, PDIA6, PFKFB3,
PFN1, PHF12, PHKB, PIK3CA, PIK3CB, PIK3CG, PIP5K1C, PITRM1, PJA2, PKN1, PKN2, PLAGL1, PLAUR, PLD3, PLEKHA5, PNISR, POLR1B, PPARD, PPP1CC, PPP4R2, PRELID1, PRKAR2A, PRKCB, PRKRIP1, PRPF40A,
PTGES2, PTPN2, PTPRR, PUM1, PUM3, QRICH1, R3HDM2, RAB3IP, RAB6A, RAB8A, RAP1A, RAPGEF1, RAPGEF2, RB1CC1, RBBP5, RBBP6, RBM25, RBM4B, RCOR1, RERE, RICTOR, RIOK3, RLF, RNF168, RNF24,
RNGTT, ROCK2, RPL37A, RPLP1, RPRD1A, RPRD1B, RPS6, RREB1, RRP36, RTN3, RUNX1, SCLT1, SEC22A, SELENOT, SEPTIN6, SERGEF, SERP1, SF3B3, SHISA5, SHQ1, SIK2, SIK3, SIPA1L1, SLC25A12, SLC25A37,
SLC2A3, SLC39A11, SMAP1, SMARCA5, SMC5, SNAP29, SNX4, SNX9, SP3, SPAG9, SPG11, SPIRE1, SPTBN1, SQSTM1, SRRM2, SRSF4, SSBP1, SSH2, ST6GAL1, STAT3, STAT5A, STK4, STX18, STX6, STX8,
STXBP4, STXBP5, SUPT3H, TAF12, TAOK1, TAOK3, TAPBP, TBL1XR1, TBPL1, TCERG1, TFB1M, TGFB1, TGFBR1, THEM4, THOC1, THOC2, TMBIM6, TMCC1, TMCO1, TMED3, TMEM248, TMEM263, TMOD3, TNFRSF10B, TNPO3,
TNRC18, TNRC6A, TNRC6B, TOP2A, TOP2B, TOPBP1, TOR1AIP2, TP63, TPGS2, TPM4, TPR, TRAM2, TRIM33, TRIP12, TRPC1, TRRAP, TSEN2, TTBK2, TTC17, TTC28, TTC3, TUBD1, TXLNG, TXN2, TXNDC16,
TYW1B, U2SURP, UBE2K, UBE4B, UBR2, UGDH, UNC13D, UNK, URI1, USO1, USP33, USP34, USP53, UTP14A, VAPB, VCL, VDAC1, VIM, VIRMA, VPS35, VRK2, WDPCP, WDR33, WDR36, WDR82,
WNK1, WSB1, WWOX, XIAP, XKR3, XPO1, XPO6, XRN1, YWHAQ, ZBTB20, ZBTB40, ZC3HAV1, ZDHHC9, ZEB2, ZFAND3, ZFAT, ZKSCAN1, ZMYM4, ZMYND8, ZNF106, ZNF292, ZNF346, ZNF445, ZSWIM8, ZZZ3

Down-regulated or lower (499):
GDA, OGDH, ZNF586, BNIP3L, ECI1, PSME4, HDAC7, OLA1, SPTB, GART, RINT1, SRGAP2C, MTR, SCAI, ELL2, DYNC2I1, BPTF, ACTR2, FAF2, HSP90AA1, PDXK, SQLE, GOLM2, USP24, GALNT5,
GINM1, PTPN12, EMP2, NSD1, CCSER2, UBR3, HSPA9, PCNX4, PI4KA, CRADD, TPI1, PPP2R5E, USP3, HYCC2, PHACTR2, RANBP10, BTF3L4, KNTC1, FAF1, FARP2, RABEPK, CLTA, SMCHD1, PTK2B, CHPT1,
CLIP1, PANK3, UBAP2L, DST, PUS7, LAMP2, NUDT5, EVL, ARHGAP12, ARID4B, TMEM41B, SFPQ, TAF3, TNFRSF10A, SH3BP5, LARS2, OPA3, LRRC61, PDPR, UPF3B, PSMD2, COPA, XRCC4, STAMBP, ETFA,
FBXL20, MYO1D, COASY, ABL1, CS, WDR7, H4C8, IGSF1, RBL1, WDR44, CMIP, CORO2A, RMND5B, LRIF1, NPTN, SAMSN1, STAU1, NUP107, RPL31, SON, PCDH9, IMMP2L, SSRP1, SLC25A33, CLCN3,
WDTC1, TOP6BL, BLTP3A, AGPAT4, UIMC1, DDX46, TUT7, MBNL1, PTK2, SREBF2, KRT19, CHAF1B, SCAND3, TENT2, DNA2, RPS2, DOT1L, FDPS, ADAM10, RSRC1, PAXBP1, SRRM1, IGF2BP2, OCIAD1, SIPA1L3,
PHC2, POLA1, GTF2I, SND1, KDM1A, SSR4, DTL, MAPK14, SF3B1, CCDC91, BRI3BP, STT3B, ATF6, SNRNP70, ZNF280B, WDR4, SLC1A5, LPCAT3, EEIG2, ATAD5, ZNF407, ECE1, HEPH, COP1, LRBA,
AGPS, ASF1B, RANBP9, RBM14-RBM4, ZFYVE28, CDK13, RAB5A, CEP350, XRCC2, TNPO2, SORCS1, RNF217, SART1, UBE2E1, RABEP1, LDLR, CRLF3, NOL4L, PIBF1, CYSTM1, LTBP1, KANSL1, NALF1, AAK1, H4C3,
PHC3, CNOT10, TMEM168, NRDC, WWC2, CR1L, DNAJC9, CDYL, CNKSR3, DHX36, CLASP2, ALDH1A2, NOP2, DPP8, RPRD2, ANKRD44, CUL3, ZNF3, PDCD11, BRCA2, FBXW11, CHST11, STARD8, P4HB, GNG5,
VPS13D, SLC6A6, DNM2, RAD9A, CHD8, WASF2, MSANTD2, IARS2, TMEM164, FANCL, PAN3, TPP2, GPATCH2L, WNT5B, BRIP1, PNPT1, DRC8, USP15, MELK, ACO2, NR3C1, UCHL5, SLC3A2, HYCC1, ANK3,
SLC15A4, TIAM2, FUBP1, UBE2H, AZIN1, SEC31A, RDH11, ABCB10, LOC112694756, TPX2, ATRN, PPA1, MTM1, NDUFAF6, CPEB1, PHF20, FHIT, ZNF804B, CENPP, HNRNPU, RRAS2, GTF2E2, HLTF, RAB11FIP1, ABHD18,
GGPS1, PPP4R1, XPO5, PIAS2, ARL15, RNF157, RBBP4, BRWD1, KLF1, SMYD3, TBL1X, PPM1D, HSD17B11, SNX3, FNBP1L, TGOLN2, PRKCI, BAZ1A, PPHLN1, ADGRV1, STIP1, KDM4B, TBCK, PHF14, AHI1,
CCDC57, TNKS, LIMD1, AIG1, CEP152, VTI1A, PHACTR4, HBG2, AHCYL1, PPM1F, ABL2, TFRC, APTX, TPT1, RPS25, RHEB, IQCB1, IPO5, TIMM23, PIGM, DDX17, KARS1, TTLL10, LMAN2, AMFR,
TCAF1, PPA2, YY1AP1, RPS19, GCLM, NAA15, MACO1, NUP160, IGF2BP3, RPL7A, CASS4, PTPN11, TPST2, LMAN2L, MACROD1, GRID1, LMNB2, BIN3, REV3L, EPB41, ADAMTS3, HCFC1, CFH, ASAP1, NPM1,
RB1, PCGF6, RBM41, FOSL1, AHCYL2, FOXK2, ANKRD12, FUCA2, RPL28, HPCAL1, PRRC2A, MBD4, PTBP2, BRAF, CTBP2, YTHDF3, YIPF4, RELN, POLK, SPPL3, RBM6, DNAJB14, SUMF2, MIA3, DENND1A,
TRAPPC9, TIMM17A, PAPSS1, ZFPM2, RFX7, STK11, ASPH, RPL14, TUSC3, PXDN, PTBP3, IPO9, FAT1, GPBP1L1, EEF1D, ATXN2, UBC, TAF15, ENOX2, ELOVL6, STX12, EIF5AL1, GPC5, MORF4L2, RSL24D1,
USP14, FNDC3B, ZC3H3, RPS3, CDCA2, NUP210, TIPIN, ATP2C1, R3HDM1, GLUL, KRT8, SOS1, EIF5B, PSMD14, SACK1A, TAC4, PTGER3, GAPVD1, RHBDD2, ABO, GAB3, SMAD6, BCR, SLC25A21, ERBIN,
HOOK3, VWDE, GSTO1, ARHGAP15, STAT5B, INTS6, NSMAF, NEMF, KLHL8, OTUD7B, GFPT1, ZNF609, RPS8, RPLP2, NCKAP1, TMC6, ESRRB, HDGFL3, GOLGA4, SSBP3, PDE3B, NECTIN2, SCARB1, MBOAT2, ANKRD17,
MYO19, ZCCHC8, FGF13, FBXO46, UBE2L3, PPP1R12B, PRKAA1, ENPP3, CRPPA, NACC2, RALA, ESRRA, ARHGAP6, CNOT6L, HELLS, MTCH2, USP47, ZNF367, TLN1, MTFR1, RPL35A, MKLN1, PLA2G12A, SMC6, RIPK1,
B4GALT5, YY1, CMTM6, PLEKHM2, TUBA1B, EIF3K, SGCG, RBM47, NOL9, MSI2, RC3H1, ANTXR2, RACK1, MED15, CCDC47, UBE2R2, UFD1, OAZ1, DNM1, ZDHHC14, PIP4K2A, SLA2, QKI, GUSB, SLC20A1,
GATAD2A, GATD1, PRKCSH, ANKRD10, NFAT5, SH3D19, RPS16, PIKFYVE, CSTF3, RALY, THSD4, DNAJC5, RAVER1, RTN4, KMT2E, MAPKAP1, TKT, SMAP2, SEC11A, LARP4B, SLC2A1, ALDOC, MDC1, CCNY

Set: K562 LOMUSTINE 1ΜM 24H
